# Ipatasertib_NCI-H1792

Organism: Homo sapiens
Source: Harmonizome dataset Tahoe Therapeutics Tahoe 100M Perturbation Atlas
Set type: drug perturbation
Association: gene-drug perturbation associations by differential expression of gene following drug perturbation
Measurement: gene expression by RNA-seq

Ipatasertib perturbation in NCI-H1792 cell line (Tahoe Therapeutics)

Increased expression (100):
- VIM (vimentin)
- CD44 (CD44 molecule (IN blood group))
- PITPNC1 (phosphatidylinositol transfer protein cytoplasmic 1)
- NDRG1 (N-myc downstream regulated 1)
- EGFR (epidermal growth factor receptor)
- HMGA2 (high mobility group AT-hook 2)
- GAPDH (glyceraldehyde-3-phosphate dehydrogenase)
- HMGA1 (high mobility group AT-hook 1)
- ITGA2 (integrin subunit alpha 2)
- MAGI2 (membrane associated guanylate kinase, WW and PDZ domain containing 2)
- PHLDA1 (pleckstrin homology like domain family A member 1)
- AGAP1 (ArfGAP with GTPase domain, ankyrin repeat and PH domain 1)
- SIPA1L1 (signal induced proliferation associated 1 like 1)
- CAMK1D (calcium/calmodulin dependent protein kinase ID)
- NAV2 (neuron navigator 2)
- CA12 (carbonic anhydrase 12)
- ABTB2 (ankyrin repeat and BTB domain containing 2)
- ANTXR2 (ANTXR cell adhesion molecule 2)
- ANGPTL4 (angiopoietin like 4)
- ASPH (aspartate beta-hydroxylase)
- MYC (MYC proto-oncogene, bHLH transcription factor)
- LRRFIP1 (LRR binding FLII interacting protein 1)
- MT2A (metallothionein 2A)
- NHS (NHS actin remodeling regulator)
- HIVEP2 (HIVEP zinc finger 2)
- RPS12 (ribosomal protein S12)
- KCNMA1 (potassium calcium-activated channel subfamily M alpha 1)
- EFNA5 (ephrin A5)
- RPS8 (ribosomal protein S8)
- ECE1 (endothelin converting enzyme 1)
- VEGFA (vascular endothelial growth factor A)
- RPS6 (ribosomal protein S6)
- B2M (beta-2-microglobulin)
- EDIL3 (EGF like and discoidin domains 3)
- ZSWIM6 (zinc finger SWIM-type containing 6)
- MAML3 (mastermind like transcriptional coactivator 3)
- PKM (pyruvate kinase M1/2)
- CDH13 (cadherin 13)
- MBNL1 (muscleblind like splicing regulator 1)
- SEPTIN9 (septin 9)
- LOX (lysyl oxidase)
- PRKCA (protein kinase C alpha)
- RAD51B (RAD51 paralog B)
- TGM2 (transglutaminase 2)
- RPL5 (ribosomal protein L5)
- MAP4K4 (mitogen-activated protein kinase kinase kinase kinase 4)
- RPL31 (ribosomal protein L31)
- ATXN1 (ataxin 1)
- SYT1 (synaptotagmin 1)
- CAPN2 (calpain 2)
- RPS29 (ribosomal protein S29)
- EXT1 (exostosin glycosyltransferase 1)
- PCDH7 (protocadherin 7)
- BPTF (bromodomain PHD finger transcription factor)
- MYO10 (myosin X)
- RPS17 (ribosomal protein S17)
- ANKRD28 (ankyrin repeat domain 28)
- SVIL (supervillin)
- TIMP1 (TIMP metallopeptidase inhibitor 1)
- PMEPA1 (prostate transmembrane protein, androgen induced 1)
- WWTR1 (WW domain containing transcription regulator 1)
- DCBLD2 (discoidin, CUB and LCCL domain containing 2)
- NRP1 (neuropilin 1)
- SDK1 (sidekick cell adhesion molecule 1)
- BACE2 (beta-secretase 2)
- S100A10 (S100 calcium binding protein A10)
- GFPT2 (glutamine--fructose-6-phosphate transaminase 2)
- RPL37A (ribosomal protein L37a)
- MYADM (myeloid associated differentiation marker)
- TIMP2 (TIMP metallopeptidase inhibitor 2)
- KTN1 (kinectin 1)
- RPS3 (ribosomal protein S3)
- EGR1 (early growth response 1)
- PCBP2 (poly(rC) binding protein 2)
- RUNX1 (RUNX family transcription factor 1)
- IFI6 (interferon alpha inducible protein 6)
- EHBP1 (EH domain binding protein 1)
- GPC6 (glypican 6)
- GALNT18 (polypeptide N-acetylgalactosaminyltransferase 18)
- ALCAM (activated leukocyte cell adhesion molecule)
- PRSS23 (serine protease 23)
- RPL36 (ribosomal protein L36)
- RPS27 (ribosomal protein S27)
- INTS6 (integrator complex subunit 6)
- SFTPA2 (surfactant protein A2)
- PRG2 (proteoglycan 2, pro eosinophil major basic protein)
- RPL9 (ribosomal protein L9)
- TGFB1 (transforming growth factor beta 1)
- SQSTM1 (sequestosome 1)
- NFKBIA (NFKB inhibitor alpha)
- PPFIBP1 (PPFIB scaffold protein 1)
- LRMDA (leucine rich melanocyte differentiation associated)
- SYNJ2 (synaptojanin 2)
- RNASEH2A (ribonuclease H2 subunit A)
- RPS25 (ribosomal protein S25)
- DST (dystonin)
- ATP2B4 (ATPase plasma membrane Ca2+ transporting 4)
- MAST4 (microtubule associated serine/threonine kinase family member 4)
- LDHA (lactate dehydrogenase A)
- LOXL2 (lysyl oxidase like 2)

Decreased expression (100):
NAMPT, HSPA5, HSP90B1, CXCL8, RBM39, CD55, KDM3A, PTGS2, GOLGA4, CANX, SOD2, FAM13A, ELL2, HIF1A, OGA, UBR5, ERO1A, RICTOR, LMAN1, KMT2C, PTMA, USP3, BASP1, ABCA1, RAB1A,
IER3, ZEB2, TMSB10, H1-0, MARCHF6, STRN3, ATP13A3, CSGALNACT1, SPAG9, PDE4D, PID1, NPEPPS, PJA2, YBX1, PPP2R2A, LCORL, SLC5A3, RUNX2, HSP90AB1, PDIA4, TMEM263, ZFAND3, NPM1, OXSR1, IGFBP3,
WDR45B, COG5, TRA2A, RIOK3, HSPD1, ZMYND8, VRK2, CNOT2, RLF, PIK3C2A, HNRNPU, NCOA7, AP3B1, DNAJC1, PTPN12, PCNX1, WAC, DLG1, KCTD9, RAD21, MAP3K2, FTL, SBF2, TNKS, TAF1D,
NIPBL, CLINT1, MIS18BP1, QKI, PPP2R5E, KPNB1, COL12A1, ARFGEF2, ARID4B, UBA6, PSD3, GNAS, AP3S1, ZNF292, CTDSPL2, TOP2B, CTNNBL1, CXCL5, HDLBP, BZW1, ABI1, LRRFIP2, RNF145, NEK7, GARS1
